Organism: Homo sapiens
Source: Enrichr library LINCS L1000 Chem Pert
Set type: genes differentially expressed after treatment with a drug or compound
Resource: https://clue.io/

Up-regulated or higher (6):
- WIPI1 (WD repeat domain, phosphoinositide interacting 1)
- AP3S2 (adaptor related protein complex 3 subunit sigma 2)
- EI24 (EI24 autophagy associated transmembrane protein)
- COPS8 (COP9 signalosome subunit 8)
- CCR1 (C-C motif chemokine receptor 1)
- LSM14A (LSM14A mRNA processing body assembly factor)

Down-regulated or lower (18):
CCDC91, DPF2, SHTN1, IFI44L, CEP85, IER3IP1, NPAS2, TRPM3, CNOT3, ADGRE3, HNF4A, GPATCH1, ACBD3, AMZ2, EDA2R, CNOT8, NUP133, FGFR3

Gene set: CPC011 VCAP 24H-midazolam hcl-10.0
